CRCGN009_HEPG2_24H:L05
Homo sapiens, Harmonizome dataset Carcinogenome Chemical Perturbation Carcinogenicity Signatures

aspirin 2.49 um perturbation at 24 h in HEPG2 (Carcinogenome)

Set type: small molecule perturbation
Association: gene-small molecule perturbation associations by differential expression of gene following small molecule perturbation
Measurement: gene expression by L1000 assay

Increased expression (22):
MAP7, PNKP, NUDT9, INPP4B, STK10, PMM2, CHMP6, ABCC5, HOXA10, CBR3, ST3GAL5, STXBP2, EVL, ABHD6, RRAGA, CDPF1, TENT4A, LCN2, VPS28, MCM3, HOXA10-HOXA9, NOSIP

Decreased expression (21):
- LDHD (lactate dehydrogenase D)
- TARBP1 (tRNA guanosine 2 -O-methyltransferase TARBP1)
- CASP7 (caspase 7)
- EGF (epidermal growth factor)
- PKIG (cAMP-dependent protein kinase inhibitor gamma)
- MAP4K4 (mitogen-activated protein kinase kinase kinase kinase 4)
- FBXL12 (F-box and leucine rich repeat protein 12)
- PEG10 (paternally expressed 10)
- SNX11 (sorting nexin 11)
- YME1L1 (YME1 like 1 ATPase)
- PLEKHJ1 (pleckstrin homology domain containing J1)
- MTA1 (metastasis associated 1)
- GDF15 (growth differentiation factor 15)
- SCCPDH (saccharopine dehydrogenase (putative))
- AKAP8 (A-kinase anchoring protein 8)
- CXCL2 (C-X-C motif chemokine ligand 2)
- ITGB1BP1 (integrin subunit beta 1 binding protein 1)
- WASHC4 (WASH complex subunit 4)
- ZW10 (zw10 kinetochore protein)
- TOPBP1 (DNA topoisomerase II binding protein 1)
- HEATR1 (HEAT repeat containing 1)
